Organism: Homo sapiens
Source: Enrichr library LINCS L1000 Chem Pert
Set type: genes differentially expressed after treatment with a drug or compound
Resource: https://clue.io/

Up-regulated or higher (53):
- PLS1 (plastin 1)
- ZNF814 (zinc finger protein 814)
- DEPDC1 (DEP domain containing 1)
- PLXNA1 (plexin A1)
- SLC5A6 (solute carrier family 5 member 6)
- FLJ42627 (uncharacterized LOC645644)
- EPHB2 (EPH receptor B2)
- ATP6V0E1 (ATPase H+ transporting V0 subunit e1)
- EIF5A (eukaryotic translation initiation factor 5A)
- CDK13 (cyclin dependent kinase 13)
- KCNQ1 (potassium voltage-gated channel subfamily Q member 1)
- IL16 (interleukin 16)
- SLC38A6 (solute carrier family 38 member 6)
- RETREG2 (reticulophagy regulator family member 2)
- FRZB (frizzled related protein)
- ARHGAP33 (Rho GTPase activating protein 33)
- BTF3P11 (basic transcription factor 3 pseudogene 11)
- ITCH (itchy E3 ubiquitin protein ligase)
- CCDC144A (coiled-coil domain containing 144A)
- ATP2B2 (ATPase plasma membrane Ca2+ transporting 2)
- CCDC85B (coiled-coil domain containing 85B)
- ALDH9A1 (aldehyde dehydrogenase 9 family member A1)
- RFPL2 (ret finger protein like 2)
- NR0B1 (nuclear receptor subfamily 0 group B member 1)
- RIMS2 (regulating synaptic membrane exocytosis 2)
- CD58 (CD58 molecule)
- HBB (hemoglobin subunit beta)
- NQO2 (N-ribosyldihydronicotinamide:quinone dehydrogenase 2)
- SMARCA4 (SWI/SNF related BAF chromatin remodeling complex subunit ATPase 4)
- TRIM13 (tripartite motif containing 13)
- FOSL1 (FOS like 1, AP-1 transcription factor subunit)
- ADAP1 (ArfGAP with dual PH domains 1)
- RGS5 (regulator of G protein signaling 5)
- GOLGB1 (golgin B1)
- XK (X-linked Kx blood group antigen, Kell and VPS13A binding protein)
- CGGBP1 (CGG triplet repeat binding protein 1)
- CAV2 (caveolin 2)
- ANXA11 (annexin A11)
- ARID5B (AT-rich interaction domain 5B)
- ZNF813 (zinc finger protein 813)
- PRCP (prolylcarboxypeptidase)
- ZNF816 (zinc finger protein 816)
- USP14 (ubiquitin specific peptidase 14)
- TIPARP (TCDD inducible poly(ADP-ribose) polymerase)
- RFX1 (regulatory factor X1)
- ASIC2 (acid sensing ion channel subunit 2)
- NR0B2 (nuclear receptor subfamily 0 group B member 2)
- EDA (ectodysplasin A)
- TSPAN3 (tetraspanin 3)
- ERAP1 (endoplasmic reticulum aminopeptidase 1)
- WASHC3 (WASH complex subunit 3)
- DSG2 (desmoglein 2)
- ANP32A (acidic nuclear phosphoprotein 32 family member A)

Down-regulated or lower (38):
ABCA5 ACSBG1 ADAM28 AKTIP ATP7A BIRC3 BMP4 CALY CARMIL1 CBFA2T2 CDKN2D CLTB CRB1 CYLD DDX49 DRD1 EDEM1 FAM149B1 FTSJ1 G3BP2 GAPDH HK1 IFNA2 IPO9 ITFG1
MELK NPC1 NPM1 NRG1 NUDT21 PIGH PRKAR1B PROS1 SH3BP5 TRAM2 TSPAN4 URI1 WSB1

Gene list: CPC015 A549 24H-exemestane-10.0
